Organism: Homo sapiens
Source: Enrichr library LINCS L1000 Chem Pert
Set type: genes differentially expressed after treatment with a drug or compound
Resource: https://clue.io/

Up-regulated or higher (22):
SOCS2 HSPA1A LAPTM4B LYPD1 PBX1 AKR1C3 PTGS1 BAMBI DNAJB2 ARID5B AKR1C2 IL1R1 CITED2 NFKBIA LSM5 DEPP1 AKR1C1 RXRA LITAF ZMIZ1 CDKN1B SLC22A4

Down-regulated or lower (79):
TGFBR2, MLPH, DUSP4, PHLDA1, SPINK5, ARHGEF2, TOX3, F12, OLFM4, MARCKS, AGR2, TMEM243, F2RL1, STX1A, BCL10, ADRB2, NT5E, TIAM1, CCN2, SPRY2, PLAT, IER3, SORL1, ISG20, LGR5,
TFF3, PCSK1, PHLDA2, UGT2B28, SLC1A1, CEACAM6, SNAP25, MAFF, UGT2B15, SERPINB5, DKK1, PLAUR, EPHA2, GPRC5A, GNG11, RTN1, SPRED2, BEX1, GPC3, CCN1, DUSP6, EMP1, EGR3, THBS1, ETV1,
SCGB2A2, MYC, AREG, NTRK2, HPGD, ZFP36L1, SOX9, MYBL1, CCND1, TFF1, TCIM, LEF1, STEAP1, AGTR1, TM4SF1, FOSL1, PMAIP1, ITGA6, MMP1, APOD, BMP2, RGS13, EREG, PTGER4, STC1,
MBP, PTX3, SRPX, HMGA2

Gene list: LJP005 MDAMB231 3H-trametinib-10
